Gene set: CPC007 HA1E 24H-ncgc00188740-01-10.0
Species: Homo sapiens
Database: Enrichr library LINCS L1000 Chem Pert
Set type: genes differentially expressed after treatment with a drug or compound
Resource: https://clue.io/

Up-regulated or higher (110):
- ABCF2 (ATP binding cassette subfamily F member 2)
- ACTG1 (actin gamma 1)
- ADAMTS7 (ADAM metallopeptidase with thrombospondin type 1 motif 7)
- ADCYAP1 (adenylate cyclase activating polypeptide 1)
- ALDH3A2 (aldehyde dehydrogenase 3 family member A2)
- ALG8 (ALG8 alpha-1,3-glucosyltransferase)
- ANP32A (acidic nuclear phosphoprotein 32 family member A)
- APEH (acylaminoacyl-peptide hydrolase)
- APOBEC3G (apolipoprotein B mRNA editing enzyme catalytic subunit 3G)
- APOE (apolipoprotein E)
- ARHGAP26 (Rho GTPase activating protein 26)
- ARHGAP35 (Rho GTPase activating protein 35)
- ARL4A (ARF like GTPase 4A)
- ASRGL1 (asparaginase and isoaspartyl peptidase 1)
- BCL7B (BAF chromatin remodeling complex subunit BCL7B)
- BLK (BLK proto-oncogene, Src family tyrosine kinase)
- BMP7 (bone morphogenetic protein 7)
- BTF3P11 (basic transcription factor 3 pseudogene 11)
- C2CD5 (C2 calcium dependent domain containing 5)
- CALU (calumenin)
- CASP6 (caspase 6)
- CBLL1 (Cbl proto-oncogene like 1)
- CCDC25 (coiled-coil domain containing 25)
- CCDC30 (coiled-coil domain containing 30)
- CCDC40 (coiled-coil domain 40 molecular ruler complex subunit)
- CCL25 (C-C motif chemokine ligand 25)
- CD2AP (CD2 associated protein)
- CD40 (CD40 molecule)
- CDC14A (cell division cycle 14A)
- CDC5L (cell division cycle 5 like)
- CEP72 (centrosomal protein 72)
- CEP76 (centrosomal protein 76)
- CEP83 (centrosomal protein 83)
- CFH (complement factor H)
- CHORDC1 (cysteine and histidine rich domain containing 1)
- COL1A1 (collagen type I alpha 1 chain)
- COL1A2 (collagen type I alpha 2 chain)
- CTTN (cortactin)
- DAPK1 (death associated protein kinase 1)
- DCLK1 (doublecortin like kinase 1)
- DGAT1 (diacylglycerol O-acyltransferase 1)
- DNAJC6 (DnaJ heat shock protein family (Hsp40) member C6)
- DPM2 (dolichyl-phosphate mannosyltransferase subunit 2, regulatory)
- DTNA (dystrobrevin alpha)
- ELAVL2 (ELAV like RNA binding protein 2)
- EN1 (engrailed homeobox 1)
- EPOR (erythropoietin receptor)
- FBXO9 (F-box protein 9)
- FXN (frataxin)
- GAL3ST1 (galactose-3-O-sulfotransferase 1)
- GPC4 (glypican 4)
- GUCY1B1 (guanylate cyclase 1 soluble subunit beta 1)
- GYS1 (glycogen synthase 1)
- HAVCR1 (hepatitis A virus cellular receptor 1)
- HIGD1B (HIG1 hypoxia inducible domain family member 1B)
- HK1 (hexokinase 1)
- HNRNPA3 (heterogeneous nuclear ribonucleoprotein A3)
- HNRNPD (heterogeneous nuclear ribonucleoprotein D)
- HSD17B11 (hydroxysteroid 17-beta dehydrogenase 11)
- HSPH1 (heat shock protein family H (Hsp110) member 1)
- HUS1 (HUS1 checkpoint clamp component)
- IGLV6-57 (immunoglobulin lambda variable 6-57)
- INF2 (inverted formin 2)
- INHBE (inhibin subunit beta E)
- ITGA7 (integrin subunit alpha 7)
- ITGB3 (integrin subunit beta 3)
- ITPR2 (inositol 1,4,5-trisphosphate receptor type 2)
- JUN (Jun proto-oncogene, AP-1 transcription factor subunit)
- KIAA0894
- KIF2C (kinesin family member 2C)
- LIMCH1 (LIM and calponin homology domains 1)
- LOXL1 (lysyl oxidase like 1)
- MELK (maternal embryonic leucine zipper kinase)
- NPR2 (natriuretic peptide receptor 2)
- NPRL3 (NPR3 like, GATOR1 complex subunit)
- NR0B1 (nuclear receptor subfamily 0 group B member 1)
- NR0B2 (nuclear receptor subfamily 0 group B member 2)
- NR2F6 (nuclear receptor subfamily 2 group F member 6)
- NUP85 (nucleoporin 85)
- OXSR1 (oxidative stress responsive kinase 1)
- PGRMC1 (progesterone receptor membrane component 1)
- PKP3 (plakophilin 3)
- PMP22 (peripheral myelin protein 22)
- PNLIPRP2 (pancreatic lipase related protein 2 (gene/pseudogene))
- PPFIBP1 (PPFIB scaffold protein 1)
- PPFIBP2 (PPFIB scaffold protein 2)
- PPP1CC (protein phosphatase 1 catalytic subunit gamma)
- PRNP (prion protein (Kanno blood group))
- PTGDR (prostaglandin D2 receptor)
- PTK2B (protein tyrosine kinase 2 beta)
- RBM15B (RNA binding motif protein 15B)
- SKIC2 (SKI2 subunit of superkiller complex)
- SLC5A6 (solute carrier family 5 member 6)
- SNCA (synuclein alpha)
- SPACA9 (sperm acrosome associated 9)
- ST3GAL6 (ST3 beta-galactoside alpha-2,3-sialyltransferase 6)
- TAF4 (TATA-box binding protein associated factor 4)
- TALDO1 (transaldolase 1)
- TANC2 (tetratricopeptide repeat, ankyrin repeat and coiled-coil containing 2)
- TAOK2 (TAO kinase 2)
- TCAF1 (TRPM8 channel associated factor 1)
- TCF20 (transcription factor 20)
- TCP10L3 (t-complex 10 like 3 (pseudogene))
- TRPM3 (transient receptor potential cation channel subfamily M member 3)
- UBE2C (ubiquitin conjugating enzyme E2 C)
- UNC93B1 (unc-93B1 regulator of TLR signaling)
- VAPB (VAMP associated protein B and C)
- WASHC3 (WASH complex subunit 3)
- WIPI1 (WD repeat domain, phosphoinositide interacting 1)
- YIPF1 (Yip1 domain family member 1)

Down-regulated or lower (115):
AAK1 ABHD2 ACAA1 ACO2 ACSL5 ADAM17 ADM AIMP2 AKIRIN2-AS1 AKT1 ALDH3B1 ALDH9A1 ALDOA AP3D1 APAF1 API5 APIP APMAP ASIC2 ASS1 BCL7A BEX4 BIRC7 C22orf31 CAD
CALML5 CAPZA2 CASK CBFA2T2 CD44 CDC14B CDC16 CDK2 CDKN1C CELF2 CFLAR CIB2 CIZ1 CLEC1B CNIH1 CNN3 COL2A1 COPB2 COQ9 CPD CREBL2 CROCCP3 CRYBB1 DENR DHDDS
DNAH3 DNAJB6 DNAJC9 DNPH1 DOCK6 DPY19L2P2 DRG2 DSCC1 EGFL6 EIF3M ELOC EPCAM EPS8L2 ERAL1 EXOSC2 FOXO4 GCAT GOLPH3 GORASP2 GRN HEBP1 HGF HLTF HROB KIFBP
KLK13 KNOP1 KPLCE LRP10 MAPKAPK2 MYO10 NGRN NOTCH1 NUP133 NUS1P3 OXCT1 PMS2P5 PPIL2 PPWD1 PTPN1 RAB5IF RALA RECK RPN1 RSRP1 SCAND1 SKP1 SLC75A1 SLCO5A1 SNHG20
STAT5B TCP11L1 TMEM248 TP53BP1 TRIM2 TSPAN3 TUBB6 XBP1 ZNF10 ZNF783 ZNF787 ZNF79 ZNHIT2 ZNHIT3 ZNHIT6
